Organism: Homo sapiens
Source: Harmonizome dataset Tahoe Therapeutics Tahoe 100M Perturbation Atlas
Set type: drug perturbation
Association: gene-drug perturbation associations by differential expression of gene following drug perturbation
Measurement: gene expression by RNA-seq

Increased expression (100):
GAPDH FTH1 TIMP3 FLNB CD55 MTSS1 TGM2 RPS6 B2M PDE4D DPYD IL1RAPL1 RPS8 NDRG1 MSN CLU HSPG2 RASAL2 TRIO CD44 PDLIM5 TPM3 KTN1 RPL21 PPIA
EFNA5 HERC4 LRRFIP1 HSP90AA1 LMO7 RPL11 RPL37 MCL1 CDK6 HM13 ALCAM RPS13 SLC35F3 EFHD2 PALM2AKAP2 RPS3 PFN1 CDKN2A ITGA2 RIN2 ZC3HAV1 ZSWIM6 RPS2 RPL37A LAMC2
APLP2 RPLP2 RPL17-C18orf32 RAI14 POTEF S100A9 EGR1 LAMA5 RPL7 RPL8 HMGA2 RPS21 DOCK5 FNDC3B PLS3 SFTPA2 GOLGA4 PPDPF GOLGB1 GBE1 RPS14 ADAMTS6 RPS12 RABGAP1L KCNMA1
NRIP1 TINAGL1 MECOM PSD3 EXT1 CAV2 SRRM2 RPL28 PDIA3 SLCO4A1 MUC5AC RACK1 PODXL RNF217 PRSS23 NPM1 N4BP2L2 RABGEF1 KRT6A JMJD1C PGM3 RPS17 PALLD CEP350 DNAJC5

Decreased expression (100):
- KRT17 (keratin 17)
- LOC112694756 (uncharaterized LOC112694756)
- AHNAK (AHNAK nucleoprotein)
- HSPA5 (heat shock protein family A (Hsp70) member 5)
- H1-0 (H1.0 linker histone)
- KDM3A (lysine demethylase 3A)
- KRT14 (keratin 14)
- NAMPT (nicotinamide phosphoribosyltransferase)
- MYH9 (myosin heavy chain 9)
- OGA (O-GlcNAcase)
- APP (amyloid beta precursor protein)
- ANLN (anillin, actin binding protein)
- EMP1 (epithelial membrane protein 1)
- PLEC (plectin)
- CAVIN1 (caveolae associated protein 1)
- CANX (calnexin)
- IRF2BP2 (interferon regulatory factor 2 binding protein 2)
- RLF (RLF zinc finger)
- TMSB4X (thymosin beta 4 X-linked)
- MORF4L2 (mortality factor 4 like 2)
- SERPINE1 (serpin family E member 1)
- ALDH3A1 (aldehyde dehydrogenase 3 family member A1)
- TMSB10 (thymosin beta 10)
- ARL6IP1 (ARL6 interacting reticulophagy regulator 1)
- MT1X (metallothionein 1X)
- ANXA1 (annexin A1)
- WSB1 (WD repeat and SOCS box containing 1)
- SPAG9 (sperm associated antigen 9)
- NPEPPS (aminopeptidase puromycin sensitive)
- DENND4C (DENN domain containing 4C)
- SCD (stearoyl-CoA desaturase)
- HOOK2 (hook microtubule tethering protein 2)
- MARCHF6 (membrane associated ring-CH-type finger 6)
- SLC5A3 (solute carrier family 5 member 3)
- LDHA (lactate dehydrogenase A)
- ANKRD10 (ankyrin repeat domain 10)
- YWHAZ (tyrosine 3-monooxygenase/tryptophan 5-monooxygenase activation protein zeta)
- HYCC2 (hyccin PI4KA lipid kinase complex subunit 2)
- GM2A (ganglioside GM2 activator)
- ARF1 (ARF GTPase 1)
- PTMA (prothymosin alpha)
- KRT19 (keratin 19)
- SYPL1 (synaptophysin like 1)
- YWHAB (tyrosine 3-monooxygenase/tryptophan 5-monooxygenase activation protein beta)
- OSBPL3 (oxysterol binding protein like 3)
- SLC25A36 (solute carrier family 25 member 36)
- INSIG2 (insulin induced gene 2)
- SLC20A1 (solute carrier family 20 member 1)
- PTPRJ (protein tyrosine phosphatase receptor type J)
- TKT (transketolase)
- USP3 (ubiquitin specific peptidase 3)
- OGFR (opioid growth factor receptor)
- QKI (QKI, KH domain containing RNA binding)
- HNRNPU (heterogeneous nuclear ribonucleoprotein U)
- SOD2 (superoxide dismutase 2)
- RBPJ (recombination signal binding protein for immunoglobulin kappa J region)
- RPL4 (ribosomal protein L4)
- C4BPB (complement component 4 binding protein beta)
- FSTL1 (follistatin like 1)
- ITGB1 (integrin subunit beta 1)
- ATP1B1 (ATPase Na+/K+ transporting subunit beta 1)
- ANKRD33B (ankyrin repeat domain 33B)
- RAB1B (RAB1B, member RAS oncogene family)
- CUL4B (cullin 4B)
- LRRFIP2 (LRR binding FLII interacting protein 2)
- CD47 (CD47 molecule)
- PRPF6 (pre-mRNA processing factor 6)
- SLC45A4 (solute carrier family 45 member 4)
- VDAC1 (voltage dependent anion channel 1)
- UBE2I (ubiquitin conjugating enzyme E2 I)
- IGF2 (insulin like growth factor 2)
- ARHGEF10 (Rho guanine nucleotide exchange factor 10)
- YWHAG (tyrosine 3-monooxygenase/tryptophan 5-monooxygenase activation protein gamma)
- NT5C2 (5'-nucleotidase, cytosolic II)
- TNFRSF10D (TNF receptor superfamily member 10d)
- CDC73 (cell division cycle 73)
- CLTB (clathrin light chain B)
- ZNF217 (zinc finger protein 217)
- CDC50A (cell division cycle 50 P4-ATPase accessory subunit A)
- PJA2 (praja ring finger ubiquitin ligase 2)
- AOPEP (aminopeptidase O (putative))
- MAP3K2 (mitogen-activated protein kinase kinase kinase 2)
- SLC2A1 (solute carrier family 2 member 1)
- PLAC8 (placenta associated 8)
- HMGB2 (high mobility group box 2)
- SF3B2 (splicing factor 3b subunit 2)
- FHIP1A (FHF complex subunit HOOK interacting protein 1A)
- GSN (gelsolin)
- PDPK1 (3-phosphoinositide dependent protein kinase 1)
- IER3 (immediate early response 3)
- EIF4A2 (eukaryotic translation initiation factor 4A2)
- IFI16 (interferon gamma inducible protein 16)
- CTNND1 (catenin delta 1)
- BZW1 (basic leucine zipper and W2 domains 1)
- INPP5A (inositol polyphosphate-5-phosphatase A)
- RAB6A (RAB6A, member RAS oncogene family)
- CEPT1 (choline/ethanolamine phosphotransferase 1)
- MEF2A (myocyte enhancer factor 2A)
- TOP2A (DNA topoisomerase II alpha)
- PROCR (protein C receptor)

Gene list: Nimesulide_Hs 766T
Nimesulide perturbation in Hs 766T cell line (Tahoe Therapeutics)
